Ivabradine (hydrochloride)_PANC-1
Homo sapiens, Harmonizome dataset Tahoe Therapeutics Tahoe 100M Perturbation Atlas

Ivabradine (hydrochloride) perturbation in PANC-1 cell line (Tahoe Therapeutics)

Set type: drug perturbation
Association: gene-drug perturbation associations by differential expression of gene following drug perturbation
Measurement: gene expression by RNA-seq

Increased expression (100):
- AKAP12 (A-kinase anchoring protein 12)
- VCL (vinculin)
- UACA (uveal autoantigen with coiled-coil domains and ankyrin repeats)
- ERRFI1 (ERBB receptor feedback inhibitor 1)
- KCNMA1 (potassium calcium-activated channel subfamily M alpha 1)
- DST (dystonin)
- SLC35F3 (solute carrier family 35 member F3)
- FBL (fibrillarin rRNA 2'-O-methyltransferase)
- THSD4 (thrombospondin type 1 domain containing 4)
- EGFR (epidermal growth factor receptor)
- MACF1 (microtubule actin crosslinking factor 1)
- MCL1 (MCL1 apoptosis regulator, BCL2 family member)
- MYH9 (myosin heavy chain 9)
- PLEKHG2 (pleckstrin homology and RhoGEF domain containing G2)
- AKT2 (AKT serine/threonine kinase 2)
- SEPTIN9 (septin 9)
- ACTN4 (actinin alpha 4)
- ASAP2 (ArfGAP with SH3 domain, ankyrin repeat and PH domain 2)
- ACTG1 (actin gamma 1)
- IMMP2L (inner mitochondrial membrane peptidase subunit 2)
- UBASH3B (ubiquitin associated and SH3 domain containing B)
- NPAS2 (neuronal PAS domain protein 2)
- CARD18 (caspase recruitment domain family member 18)
- SDK1 (sidekick cell adhesion molecule 1)
- AHNAK (AHNAK nucleoprotein)
- KCNQ5 (potassium voltage-gated channel subfamily Q member 5)
- ITGA2 (integrin subunit alpha 2)
- PHLDA1 (pleckstrin homology like domain family A member 1)
- TBC1D8 (TBC1 domain family member 8)
- TNS3 (tensin 3)
- DDAH1 (dimethylarginine dimethylaminohydrolase 1)
- TPM1 (tropomyosin 1)
- WWTR1 (WW domain containing transcription regulator 1)
- HMGA2 (high mobility group AT-hook 2)
- SERPINE1 (serpin family E member 1)
- SMAD3 (SMAD family member 3)
- SRRM2 (serine/arginine repetitive matrix 2)
- MAP3K10 (mitogen-activated protein kinase kinase kinase 10)
- RABGAP1L (RAB GTPase activating protein 1 like)
- TRIO (trio Rho guanine nucleotide exchange factor)
- SMYD3 (SET and MYND domain containing 3)
- RERE (arginine-glutamic acid dipeptide repeats)
- MAML3 (mastermind like transcriptional coactivator 3)
- MSN (moesin)
- CSNK1A1 (casein kinase 1 alpha 1)
- LRRFIP1 (LRR binding FLII interacting protein 1)
- EXOC4 (exocyst complex component 4)
- PITPNC1 (phosphatidylinositol transfer protein cytoplasmic 1)
- EFNA5 (ephrin A5)
- PPP3CA (protein phosphatase 3 catalytic subunit alpha)
- ASPH (aspartate beta-hydroxylase)
- APLP2 (amyloid beta precursor like protein 2)
- AGAP1 (ArfGAP with GTPase domain, ankyrin repeat and PH domain 1)
- BNIP3 (BCL2 interacting protein 3)
- ANKRD11 (ankyrin repeat domain 11)
- MYOF (myoferlin)
- EHBP1 (EH domain binding protein 1)
- NHSL1 (NHS like 1)
- SAMD4A (sterile alpha motif domain containing 4A)
- FHL2 (four and a half LIM domains 2)
- SFPQ (splicing factor proline and glutamine rich)
- RNF220 (ring finger protein 220)
- CDK19 (cyclin dependent kinase 19)
- SLC4A7 (solute carrier family 4 member 7)
- EIF4G3 (eukaryotic translation initiation factor 4 gamma 3)
- L1CAM (L1 cell adhesion molecule)
- DOCK1 (dedicator of cytokinesis 1)
- EXT1 (exostosin glycosyltransferase 1)
- SUPT5H (SPT5 homolog, DSIF elongation factor subunit)
- RAD51B (RAD51 paralog B)
- AKAP13 (A-kinase anchoring protein 13)
- IGF2BP2 (insulin like growth factor 2 mRNA binding protein 2)
- ANGPTL4 (angiopoietin like 4)
- RPL3 (ribosomal protein L3)
- PAF1 (PAF1 component of Paf1/RNA polymerase II complex)
- HSPG2 (heparan sulfate proteoglycan 2)
- PHF14 (PHD finger protein 14)
- NFE2L1 (NFE2 like bZIP transcription factor 1)
- PTK2 (protein tyrosine kinase 2)
- LPP (LIM domain containing preferred translocation partner in lipoma)
- CACNG8 (calcium voltage-gated channel auxiliary subunit gamma 8)
- AFAP1 (actin filament associated protein 1)
- RNF213 (ring finger protein 213)
- ARHGAP29 (Rho GTPase activating protein 29)
- DNMBP (dynamin binding protein)
- WDR27 (WD repeat domain 27)
- CRIM1 (cysteine rich transmembrane BMP regulator 1)
- N4BP2L2 (NEDD4 binding protein 2 like 2)
- ZBTB20 (zinc finger and BTB domain containing 20)
- ATXN1 (ataxin 1)
- ITGA3 (integrin subunit alpha 3)
- ARID1B (AT-rich interaction domain 1B)
- SATB2 (SATB homeobox 2)
- POTEF (POTE ankyrin domain family member F)
- HERC4 (HECT and RLD domain containing E3 ubiquitin protein ligase 4)
- UTRN (utrophin)
- TNRC18 (trinucleotide repeat containing 18)
- DOCK5 (dedicator of cytokinesis 5)
- ATM (ATM serine/threonine kinase)
- RASAL2 (RAS protein activator like 2)

Decreased expression (100):
GAPDH, RPS16, VIM, TMSB10, PTMA, HSP90B1, HSPA5, SPAG9, ERO1A, RPLP0, MORF4L2, TMEM123, TXNRD1, ARL6IP1, NUCKS1, RPL35A, CANX, H1-0, WDR45B, RPS24, S100A6, S100A10, TAF1D, SNX14, FTL,
CALM2, YBX1, NAP1L1, GOLGA4, PSMC4, AP2B1, UBC, RPL12, RPS5, KDM3A, VDAC1, GARS1, LOC112694756, RPLP1, TPT1, MAP3K2, RLF, ARID4B, USP3, SEPTIN7, TUBB, KMT2A, TRA2A, NAMPT, RPS25,
RPS6, PRKDC, NOP58, RAP1B, RPLP2, ANXA2, OGA, PABPC1, IER3, MATR3, PDIA3, MARCHF6, RAD21, RPL8, BIRC2, ANLN, PTGES3, HDLBP, HMGA1, COXFA4L3, MT2A, SUCO, AP3B1, TAX1BP1, LCORL,
P4HA1, TAOK1, ACBD3, CTDSPL2, RPL36A, TM4SF1, HMGB1, TPX2, LGALS1, GNAS, HSP90AB1, POLR2A, NPR2, RBPJ, IFITM3, PPP1CC, MED29, NAP1L4, ZCCHC7, RSL1D1, EIF1, SF3B2, RAB1A, DLG1, RBM39
